Organism: Homo sapiens
Source: Enrichr library LINCS L1000 Chem Pert
Set type: genes differentially expressed after treatment with a drug or compound
Resource: https://clue.io/

Up-regulated or higher (194):
YPEL5, ISG15, SLC35E2B, PDCD4, GSN, CYFIP2, FAM13A, PLAAT3, CTSD, LDLR, ANKRD10, ALCAM, FDFT1, ATP9A, PIK3R1, VTCN1, NOTCH1, FADS2, MEIS1, PDGFD, ADH1B, P4HTM, SPINT1, ATP2B4, CAMLG,
ALDH2, CELF2, SOD2, H2BC12, ST14, SCGB1A1, TNXB, CRABP2, IFIH1, CLU, SLC7A7, WIPI1, SGCE, IFI6, AHNAK2, SQLE, AKR1C2, S100A4, TXNIP, PIK3IP1, HMGCR, TMPRSS4, DEFB1, GM2A, SC5D,
BLVRB, C1S, TSC22D3, TMT1A, SULT1A1, GLUL, CTSK, RABGAP1L, MSMO1, STS, IFI27, IFITM1, GLRX, TRIM29, SLC34A2, HERC6, RGS2, TNS3, TLE1, CARMIL1, PIK3C2B, H2AC6, LXN, CBLB, KRT19,
FDPS, GSTM3, PGGHG, PTGES, ANXA4, NDRG1, TMEM59, SLC67A1, SPG11, CFLAR, SH3YL1, SCPEP1, KLHL24, APOD, TM7SF2, NEBL, PTGS2, ACKR3, IDI1, PROS1, GPNMB, CLDN7, IFIT1, SULF1, ORAI3,
HBP1, CD47, PYCARD, SLPI, SLC46A3, CYP51A1, CFB, ALDOC, LCN2, CFD, TNFAIP2, RAB25, ELF3, AHNAK, NBR1, DHCR24, ASS1, TMEM135, ZIC1, BNIP3L, H2BC5, BTG1, C14orf132, ERBB3, KLF4,
TRIM22, NEAT1, ARL6IP5, PBXIP1, SEMA3C, STAT3, CDKN1C, ITGB4, SH3BGRL, ZMIZ1, LMBRD1, SCD, ACAT2, VWA5A, IFITM2, FOXO4, CD55, DCN, FADS3, OPTN, DNASE2, TPD52L1, LSS, JUP, EFNA1,
NMNAT2, RAB40B, TOB1, C3, SLC16A7, NUPR1, SCNN1A, MTSS1, EHD3, INSIG1, S100A14, RARRES1, PCCA, HPGD, MXRA5, SELENOP, RAB9A, MUC1, QPRT, PPL, MMP7, LPIN1, MFAP5, GAA, SERPINF1,
CAPN1, AKR1C1, FAXDC2, HMGCS1, C1RL, GSE1, DDR1, TP53TG1, FAM13B, PIK3R3, C1R, PAPSS2, SYNE2, IGFBP6, DNAJB2, CCNG2, PRR15L, VAV3, IGFBP5

Down-regulated or lower (193):
DEPDC1, KIF20A, NCAPG, CDH2, ESPL1, CDC45, HAT1, CENPF, UAP1, PSAT1, TMEM158, CDT1, FANCI, PCLAF, GLIPR1, CDC20, EGR3, MCM4, FBXO5, LTF, TYMS, PSMC3IP, DLGAP5, EFHD2, MAD2L1,
PIMREG, DTL, NUP107, DHFR, RRM2, SERPINE2, PRC1, TPX2, HBEGF, KIF18B, H4C3, MALL, ZWINT, ACTN1, ANPEP, TROAP, NEK2, DBF4, ATAD2, DONSON, CDKN3, SPDL1, PARP2, RNASEH2A, LMNB2,
UBE2C, PHLDA1, FKBP11, SNRPB, TOP2A, CDCA3, BIRC5, NEIL3, SERPINE1, MYBL2, IFRD2, FSCN1, SRM, CACYBP, HMMR, CKS1B, CCNB2, TACC3, MKI67, THBS1, YKT6, MCM7, LMNB1, CCNB1, H2AX,
RRM1, FEN1, MCM10, MCM6, SIVA1, PHLDA2, BUB1, MELK, NCAPH, MCM5, CDKN2C, MYBL1, KIF23, NRG1, FOXM1, EIF4EBP1, STMN1, CDK1, GINS1, WWTR1, GINS2, CCN1, AURKA, CDCA8, ASPM,
NETO2, EMG1, BOP1, POLE2, KIF15, GTSE1, TRIP13, PHGDH, NCAPG2, ENPP2, HMGB2, CDK2, CCN2, CCNF, SCGB1D2, PDE4B, PRIM1, SHCBP1, EGR1, RFC3, HHEX, KIF14, ZEB1, TTK, RANBP1,
BRCA1, KIF4A, PLK1, CKS2, ANP32E, UBE2S, CDC25A, FANCG, CENPM, UPP1, RACGAP1, NSD2, MCM2, CSE1L, CXCL1, KIF11, H2AZ1, CCNA2, POLR1G, EZH2, DUSP6, HJURP, COTL1, RFC2, GAL,
TIPIN, PLK4, ZWILCH, AURKB, NAV3, NUSAP1, RAD51AP1, SLC20A1, CENPN, FOSL1, LIG1, ETV5, RFWD3, CEP55, MSH6, ANO1, ASF1B, DUSP4, KCNJ15, LBR, TK1, TMPO, MCM3, CENPA, IGF2BP3,
DNAJC9, EXO1, MAP4K4, SMC4, NIBAN1, NDC80, VRK1, PTTG1, SPC25, PBK, IER3, RAD51, SUV39H1, CENPU, CDC6, USP1, CHN1, LAMP5

Set: LJP006 MCF10A 24H-saracatinib-10
